Organism: Homo sapiens
Source: Enrichr library Sciplex Drug Perturbation Signatures 2025
Set type: genes differentially expressed after treatment with a drug or compound
Resource: https://jaspar.elixir.no/

Up-regulated or higher (499):
ABCC1, ABTB2, ABTB3, ACACA, ACTG1, ACTN1, ACTN4, ACTR1A, ADCY9, AGFG1, AGO2, AIG1, AKAP10, AKAP8L, AKR1C2, ALDH1A1, ALDH3A1, ANAPC16, ANKRD10, ANKRD17, ANXA4, AP2A1, AP3D1, APBA2, APLP2,
AQR, ARB2A, ARHGAP11B, ARHGAP24, ARHGAP42, ARID2, ARL4C, ARL6IP1, ARPC3, ASPH, ASPM, ATXN1, ATXN7L1, AUP1, B4GALT1, B4GALT5, BASP1, BAZ2A, BBX, BICC1, BLOC1S1, BRCC3, BRD1, BSG, BTBD9,
CA12, CALR, CAPRIN1, CASK, CAV1, CBX1, CCDC18, CCDC186, CCNY, CCT2, CCT3, CCT4, CCT5, CD151, CD99L2, CDC25B, CDK12, CDK6, CDKAL1, CEACAM19, CEACAM6, CELSR1, CENPE, CENPF, CEP350,
CHCHD2, CHLSN, CHMP2A, CHST11, CKAP2L, CLASP1, CLASP2, CLIP1, CLPTM1, CLTC, CMIP, CNOT7, CNTLN, COL4A2, COL4A5, CORO1C, CPEB4, CPLX2, CPNE4, CPSF7, CRBN, CREBBP, CRTAP, CSDE1, CTCF,
CTSB, CUEDC1, CUL2, CYP2S1, DCAF6, DCBLD1, DCBLD2, DCLK2, DELE1, DIAPH1, DNAJA1, DNMT1, DNMT3A, DOCK10, DPEP3, DPP9, DUSP16, DYRK1A, E2F3, ECT2, EIF2AK3, EIF3B, EIF4A3, EIF4G2, ELP4,
EMP3, ENAH, ENO1, ENSA, EPB41, EPB41L4A, EPDR1, ERBB2, ERMP1, ESYT2, EXOC4, EXOC6, FADS2, FAF2, FAM120A, FANCA, FAT1, FBXO38, FBXW11, FGD6, FLII, FLNA, FLNB, FRMD5, FTH1,
FTL, FUBP3, G6PC3, GAPDH, GCLM, GCNT2, GDE1, GGT1, GINS1, GKAP1, GLCE, GLI2, GLRX3, GNL2, GNPDA1, GOLGA4, GPC1, GSTCD, GSTP1, HDLBP, HELLS, HEXIM1, HNF1B, HNRNPA1, HNRNPA2B1,
HNRNPC, HNRNPU, HNRNPUL1, HOOK3, HRNR, HSP90AA1, HSPA4, HSPD1, IARS1, ICE2, IDE, IFT54, IGF2BP1, IGF2R, IGSF11, IL6ST, IQCJ-SCHIP1, IQGAP1, IRAK1, ITCH, ITFG2, ITPRID2, JADE1, KAT6B, KDELR1,
KIAA1549, KIF14, KIF5B, KLF7, KLHL20, KLHL29, KMT2C, KMT2E, KNTC1, KRT18, KRT7, KRT8, KRT81, KTN1, LAMC1, LARGE1, LBR, LIMCH1, LIN54, LNPEP, LRP6, LRRC58, MACF1, MAFK, MAGI3,
MAP1B, MAP3K2, MAP7, MAPK1, MAPKAP1, MARCKS, MBD5, MCM5, MDH2, MEIS2, METAP2, METTL15, METTL6, MFHAS1, MGST1, MIA2, MIS18BP1, MKI67, MKNK2, MORC4, MPRIP, MPZL1, MRTFB, MSH3, MTHFD1L,
MTUS1, MYBL2, MYH9, NAA15, NAA25, NABP2, NACA, NACC2, NCAPD2, NCOA2, NCOA3, NEB, NEDD4L, NEO1, NFKBIA, NIPA1, NLK, NMRAL1, NMT1, NPC1, NR6A1, NRCAM, NSMCE2, NTRK3, NUCKS1,
NUDT3, NUP54, OSBPL10, OXR1, P3H4, PA2G4, PABPC1, PACSIN2, PAFAH1B1, PARD3, PARK7, PARN, PARP14, PARVB, PBX1, PCM1, PCMT1, PCNX2, PDE10A, PDIA6, PHACTR2, PHACTR4, PHGDH, PIAS1, PIBF1,
PIK3C2A, PITPNB, PKP4, PLAAT3, PLCE1, PLEC, POLD3, POLR3A, POLR3E, PPARG, PPM1D, PPP2R2C, PPP2R5C, PPWD1, PRDX4, PREPL, PRKCE, PRKD2, PRKD3, PRPF31, PRR11, PRR12, PRRC2C, PSMA2, PSMD1,
PTAR1, PTBP3, PTGES2, PTK2B, PTPRA, PTPRF, PURA, QKI, R3HCC1L, R3HDM1, RAB27A, RAB2A, RAB8A, RABGAP1L, RABL3, RABL6, RAD18, RAD21, RASAL2, RBM15, RBMS1, REEP4, RETREG3, RFX3, RHBDL3,
RHOA, RNASE12, RNASEH1, RNF19A, RNF43, RNFT2, ROCK2, RORA, RPL10A, RPL14, RPL7L1, RPL8, RPLP0, RPLP1, RPLP2, RPS16, RPS20, RPS21, RPS27A, RPS7, RPS8, RPSA, RRBP1, RRM1, RSL1D1,
RSRC1, RSRC2, RTF1, RTN3, S100A10, S100A6, SBF2, SCD, SDAD1, SDC1, SEC22A, SEC61A1, SELENOI, SEMA3C, SERBP1, SETD2, SFT2D2, SIL1, SIPA1L1, SLC12A2, SLC1A5, SLC23A1, SLC25A13, SLC35F3, SLC38A6,
SLC3A2, SLC7A11, SLC7A5, SLIT3, SLX4IP, SMAD3, SMARCC1, SMG6, SMIM44, SNAP25, SND1, SNRNP70, SNRPD3, SNTB2, SOD2, SPG11, SPICE1, SPPL2A, SQLE, SRGAP1, SRPK1, SRPK2, SS18, SSR2, STAMBP,
STAU2, STK39, SUCLG2, SYNE2, TAF1, TAX1BP1, TBCK, TCOF1, TCP1, TEAD1, TENM3, TFDP2, TGFBR2, THADA, TIMP2, TKT, TLN1, TM7SF3, TMEM156, TMEM165, TMEM87A, TMPO, TNFRSF1A, TNPO2, TNPO3,
TOPBP1, TPI1, TRA2A, TRAM1, TRAM2, TRIM16, TRIOBP, TTC7A, TUBA1B, TUBB, TUBD1, TUSC3, TUT7, TYW1B, UBB, UBE2E1, UBE2E2, UBE2G1, UBE2H, UBE2M, UBL4A, UBTF, UGDH, UNC93B1, UQCRH,
URI1, USP12, USP34, VCAN, VCP, VGLL4, VKORC1L1, VPS13C, VPS72, WAC, WDR62, WDR89, WRN, WWC1, WWOX, XIAP, YWHAB, ZBTB44, ZCCHC2, ZFAND3, ZMIZ1, ZMYND8, ZNF331, ZSWIM6

Down-regulated or lower (500):
AAGAB, AARS1, ABCC2, ABCC3, ABCC4, ABHD12, ABI1, ABL2, ACOT9, AFF1, AFG1L, AGPAT5, AGR2, AHCYL1, AK1, AKAP12, AKAP9, AKR1C1, ALDH3B1, ANAPC5, ANKIB1, ANKRD44, AP1G1, APBB2, APP,
APPBP2, APTX, ARHGAP26, ARHGAP5, ARHGEF28, ARIH1, ARL15, ARL8B, ARRB1, ASCC3, ASH1L, ASXL1, ASXL2, ATE1, ATF7IP2, ATG13, ATL2, ATM, ATP1B1, ATP1B3, ATP2A2, ATRN, ATXN10, ATXN2, AVL9,
BAG1, BAIAP2L1, BCAS1, BCAS3, BIRC6, BLVRB, BMPR1B, BRAF, BTN3A3, BZW2, C1RL, CACNA1D, CACNA2D1, CAMK1D, CAMK2D, CAPZB, CCDC88A, CCDC91, CD55, CDC42BPA, CELF1, CENPP, CEP112, CERS6, CHD9,
CKAP4, CLU, CMSS1, CNOT4, CNTN1, COA1, COL4A4, COMMD1, CREM, CRK, CRLF3, CSGALNACT1, CSGALNACT2, CSTPP1, CTBP2, CTDSPL, CTNNA1, CTSD, CUL5, CUX1, CYP20A1, CYP24A1, DAPK1, DDX46, DDX56,
DGLUCY, DIAPH2, DIAPH3, DLGAP3, DLGAP4, DNAAF9, DNAJC1, DNAJC7, DOCK1, DOCK5, DOCK9, EAPP, EFNA5, EFTUD2, EHBP1, EHD2, EIF4G3, ELF3, ELL2, ELMO1, EML2, EML4, ENTPD5, EPS8, ERC1,
ERC2, ERGIC3, ERRFI1, ETFA, ETNK1, EZR, FAM107B, FAM168A, FAM91A1, FANCC, FARP2, FBXL20, FCGBP, FGA, FGB, FGFR1, FHIT, FILIP1, FMN2, FN1, FOSL1, FUS, FYCO1, GABARAPL1, GABRB3,
GALNT11, GCC2, GCLC, GDI2, GFOD1, GFPT1, GGNBP2, GIPC1, GLG1, GLIS3, GMDS, GOLPH3, GOT2, GPCPD1, GPX2, GRAMD1A, GRAMD1B, GRB2, GSR, GTF2IRD1, GTPBP4, GULP1, HEATR5A, HECTD4, HERC1,
HIF1A, HM13, HSP90B1, HSPA9, IFT88, IGBP1, IGF2BP3, IGSF1, ILRUN, INF2, INTS10, INTS6, INTS7, IPO9, IQGAP2, IRF2BPL, IRS2, ITGB1, ITPR2, JMJD1C, KANSL3, KCNT2, KDM3B, KHDRBS1, KHSRP,
KIF13B, KLHDC10, KLHL42, KLHL5, KMT5B, KYNU, LARP4B, LATS1, LCOR, LCORL, LGALS12, LGSN, LITAF, LONP2, LPGAT1, LRMDA, LRP12, LTBP1, LUC7L3, LYN, LYPLA1, MACROD2, MAP3K20, MAP3K8, MAP4,
MAP4K3, MAP4K4, MAPK10, MARK3, MBD4, MCU, MED13, MED13L, METTL16, MGA, MGAT5, MGLL, MINDY2, MKLN1, MLPH, MSI2, MTCH2, MUC5AC, MUC5B, MYO10, MYO18A, MYO19, NAA38, NAP1L1, NBAS,
NBEA, NCEH1, NCOA1, NCOA6, NCOA7, NCOR1, NCOR2, NEDD4, NF1, NFAT5, NFIA, NIPSNAP1, NKTR, NPAS2, NPLOC4, NQO1, NR3C1, NR4A2, NRIP1, NRP1, NT5C2, NT5DC1, NTN4, NUAK1, NUFIP2,
NUMB, PACS1, PAPSS2, PARD3B, PARP4, PATJ, PCED1B, PCLO, PCSK6, PDE1C, PDE3A, PDE4D, PDE7A, PDE7B, PDE8A, PDIA3, PDK4, PDS5A, PEAK1, PER2, PHF14, PHF20, PHKA2, PHKB, PHLDB2,
PHLPP2, PHYKPL, PI4KA, PIKFYVE, PLA2G4A, PLCB1, PLCB4, PLCH1, PLD3, PLEKHA7, PLEKHH2, PLOD2, PLPP1, PNKP, POC1B, PON2, PPA2, PPP1R13B, PPP1R9A, PPP3CA, PPP4R1, PRKN, PRNP, PSD3, PTGR1,
PTGS2, PTP4A1, PTPN12, PTPN4, PTPRG, PTPRJ, PTPRK, PUDP, PUM1, PUM2, QSER1, RAB10, RAB11FIP2, RAB1A, RAB21, RAB3GAP2, RABEP1, RALGAPA2, RAP1B, RAPH1, RARRES1, RASEF, RBFOX3, RBM14-RBM4, RBM33,
RBM39, RBMX, RC3H2, RDH10, REL, REV3L, RHOBTB1, RHOBTB3, RHPN2, RICTOR, RIOK3, RNF145, RNF213, RPL18, RPL27, RPL37, RPN2, RPS14, RPS2, RPS24, RRN3, RTN4, SAE1, SAP130, SBNO1,
SCFD1, SCMH1, SEC23A, SEC24B, SEMA3A, SENP6, SEPTIN11, SEPTIN6, SEPTIN9, SERINC5, SESTD1, SETBP1, SETD5, SFSWAP, SH2D4A, SH3PXD2A, SHANK2, SHARPIN, SHTN1, SIK3, SINHCAF, SIPA1L3, SIRT1, SKIL, SLC20A2,
SLC22A3, SLC25A12, SLC25A2, SLC25A3, SLC27A4, SLC41A2, SMAD2, SMAD5, SMIM14, SMURF1, SNRNP200, SON, SOS1, SPAG9, SQSTM1, SRP54, ST13, ST3GAL3, STAT3, STK38, STOX2, STX8, SUMF1, SURF4, SYAP1,
TANC2, TAOK3, TBL1X, TBL1XR1, TBX18, TC2N, TCP11L1, TENT2, TENT4B, TFPI, TFPI2, TGFBR1, TGIF1, THOC2, THRB, THSD4, THSD7A, TJP1, TM4SF4, TMCC1, TMED10, TMEM248, TMEM41B, TMTC2, TNPO1,
TNRC6B, TNS3, TPM1, TPM4, TPT1, TRAK1, TRERF1, TRIP12, TSPAN4, TTC27, TTC28, TTC6, TXLNG, TXN2, UBAP2, UBC, UBE2K, UBR5, UBTD2, UCK2, UGCG, ULK1, UPF3B, USP32, USP53,
USP6NL, USP9X, USP9Y, VDAC2, VIM, VMP1, VPS54, VWA8, WASHC4, WDFY2, WDR44, WDR72, WDR73, WSB1, WWP1, WWTR1, XPO1, YIPF5, YWHAQ, ZFHX3, ZFYVE9, ZKSCAN1, ZNF566, ZNF609, ZNF638

Set: A549 AMINOGLUTETHIMIDE 10NM 24H
